Gene list: CRCGN014_HEPG2_24H:L21
Species: Homo sapiens
Database: Harmonizome dataset Carcinogenome Chemical Perturbation Carcinogenicity Signatures
Description: tegafur 20.82 um perturbation at 24 h in HEPG2 (Carcinogenome)
Set type: small molecule perturbation
Association: gene-small molecule perturbation associations by differential expression of gene following small molecule perturbation
Measurement: gene expression by L1000 assay

Increased expression (26):
GPER1 PARP1 C2CD2 PPARG UBQLN2 LCN2 PLCB3 FBXO7 SFTPB BPHL MAMLD1 CDPF1 NMU DYNLT3 NPDC1 SH3D19 P4HTM BIRC2 GHR GNAI1 TIMM9 PLSCR1 EPHA3 ABCC5 PMM2
MMP1

Decreased expression (17):
UGDH PCNA TLCD3A RPS4Y1 TP53BP2 NVL KDM3A IARS2 ZNF586 RGS2 HMG20B LYPLA1 VDAC1 CHIC2 GSR OXA1L UBE3C
